Gene list: CPC004 HCC515 24H-cyclosporine-10.0
Species: Homo sapiens
Database: Enrichr library LINCS L1000 Chem Pert
Set type: genes differentially expressed after treatment with a drug or compound
Resource: https://clue.io/

Up-regulated or higher (89):
ABHD4 ABR ACP1 ACTN2 ACVR1B ACVR2A ADH1B ALOX5AP AMACR AP2S1 AP3D1 APEH APOL5 ARHGAP26 ASMT ASMTL ASRGL1 ATG4A ATP11B ATP6V0C BTF3P11 BUB1 C5 CA5BP1 CASP10
CBLL1 CCDC144A CCL25 CDH3 CDH6 CDKL1 CDKN2A CEP76 CHD7 CHST5 CNTN1 CPD CRTAP CSF1 DCAF10 DCUN1D4 DNTTIP2 DSC2 DYNC1LI2 EIF3M ENSA EPN2 EPOR FAM131B FAM20B
FAM234B FBXL5 FBXO11 FDFT1 FOXE1 FRS3 FSCN1 GAR1 HDAC5 HPRT1 HS2ST1 IFT122 IL1RN ISG20 ITSN2 JUN KDM6A KLHDC2 KLK10 KLK2 MAIP1 MYOZ1 NCKAP1 PAX4 PDLIM1
PLCE1 PLS1 PNLIPRP2 POLE2 PREPL PRKAG2 RAP1GAP RETREG2 RPA2 SLC27A3 SSBP2 TCF3 THAP11 VIPAS39

Down-regulated or lower (30):
AHCYL2, ANGPT2, AOAH, APOA1, ARL3, ATP6V0E1, ATP6V1E1, BLCAP, BTBD7, CALCRL, CAND1, CPN2, CSGALNACT2, DBP, DSN1, EPHB1, FERMT2, FZR1, GM2A, HAT1, IFNA14, ISL1, KCNN3, KPNA3, LCK,
MVB12B, SYNRG, TIMM9, ZKSCAN4, ZNF10
